Set: Huntington's disease DOID-12858 mouse GSE3621 sample 704
Species: Mus musculus
Database: Enrichr library Disease Perturbations from GEO
Study: GSE3621
Set type: genes differentially expressed in disease samples or models against controls
Resource: http://www.ncbi.nlm.nih.gov/geo/

Up-regulated or higher (244):
Marchf6, Ranbp1, Rpl36a, Pebp1, Rpl32, Gng3, Camk2n2, Ywhaq, Snhg8, Vps28, Snca, Taf9-ps, Tcl1b3, Rpl6, Psmb7, Klhl9, Rpl23, Uqcrc2, Spin1, Rps27a, Hint1, Fau, Rps5, Rpl39, Rpl28,
Gm5805, Rps20, Gm16374, Rps27rt, Akr1a1, Vdac2, Actb, Fhl1, 2900097C17RIK, Srsf5, Zcchc18, Morf4l2, Tbcb, Gm13430, Ndufa1, Ppp2r1a, Atp5f1a, Hk1, Rpl15, Fabp7, Srsf6, Rps3a1, C78339, Trappc3, Rpl37a,
Gm8225, Nap1l5, Romo1, H3f5, Tprg1l, Itm2b, Rpl8, Bcas1, Cox6b1, Uqcrb, Rpl7a, Gdi1, Anxa5, Morf4l1, Atp5pf, Eno1b, Flot1, Rps28, Vbp1, Rps23, Rps7, Prpsap1, Rpl5, Rps9, Pcna,
Tceal3, Pam16, Csde1, Anapc5, Rpl13a, Coxfa4, Gas5, Psat1, B2m, Tbca, Uchl1, Gprasp2, Mrfap1, Myl6, Scoc, Ndufb11, Spag9, Rpl10, Gapdh, Cbx4, Rpl4, Ly6c1, Antkmt, Hspa8, LOC100044627,
Gprasp1, Dennd5a, Snx2, Rpl10a, Rpl18, Tmem59l, Laptm4a, Atp5f1c, Acot7, Rps4x, Eef1a1, Rpl7, Ociad1, Eif4a2, Pdha1, Gm12191, Cnp, Ndufb8, Snrpe, GM19420, Gm10335, Surf1, Cox4i1, Bex2, Prepl,
Slc6a15, Cd200, Rpl22l1, Rps21, Rps6-ps4, Ergic3, Atp6ap1, Tcerg1, Gm5526, Gng11, Hspd1, Atp5mc1, Erdr1x, Rpl3, Rpl14, Rpl18a, Itm2a, Cox6c, Snx3, Fus, Ndfip1, Ero1a, Got1, Vdac3, Cd9,
Ddx5, Cirbp, Atp5me, Eef1a2, Rpl11, Ctnnb1, Atp5mc3, LOC100503721, Rtl8c, Slc25a4, Rpl31-ps12, Vcp, H3f3b, Ftl1, Psap, Pcsk1n, Hsbp1, Sumo3, Rps8, Snhg11, Cct6a, Igfbp2, Gng10, Ptgds, Rabac1,
Psme1, Rpl41, Naca, Armcx2, Itm2c, Rps14, Ndufa3, Rpl19, Ifitm3, Scg5, Cyc1, Peg3, Gpi1, Bex1, Rps15, Zmynd11, GM19558, Copz1, Rps11, Cnbp, Tmem130, Atraid, Pabpn1, Ndufa8, Sqstm1,
8030474K03Rik, Eid1, Gm16409, BC094435, Tceal9, Usp11, Apod, Rnaset2b, Nbdy, Atp6v1f, Prdx1, Snrpn, Nars1, Adnp, Rnf187, Hsp90ab1, Gstp1, Rps25, Gm4076, Morf4l1-ps1, Atp5f1b, Ifi27, Tspan3, Rplp1, Tuba1a,
Hnrnph2, Gng4, Hsp90aa1, Rps2, Marcks, Snx17, Psma3, Pgrmc1, Cox6a1, Mdh2, Eif2s3x, Dynlrb1, Psma5, Rpl23a, Ube2l3, Olig1, Gh, Bmi1, Rpl36

Down-regulated or lower (356):
2900054C01Rik, 9530056K15Rik, 9630010G10Rik, A830039N20Rik, Abhd3, Abhd8, Ackr1, Actg1, Adcy1, Adgrb2, Agt, Ahcyl1, Aifm3, Ak5, Akap11, Aldh1a1, Aldoc, Ap1s1, Apbb1, Apoe, App, Appl2, Aqp4, Arpp19, Arpp21,
Atp11b, Atp1a2, Atp1b1, Atp1b2, Atp2a2, Atp2b1, Atp2b2, Atp5mk, Atp6v0e2, Atp6v1g2, Bbln, Bhlhe40, Brk1, Btbd3, Btg1, C330006P03Rik, Ca11, Ca2, Ca4, Ca8, Hpca, Cacna2d3, Calb1, Calm1, Calm2,
Caln1, Calr, Camk2a, Camk2b, Camk2g, Camk2n1, Camkk1, Camkk2, Camkv, Cap2, Cartpt, Cbln1, Cbln3, Ccl27al, Ccl27b, Cd81, Cdk17, Celf5, Chgb, Chn1, Chn2, Chst1, Ckb, Clstn1, Clstn2,
Clu, Cnr1, Copg1, Cpe, Cplx2, Cpne6, Cpne9, Cracdl, Crip2, Csrp1, Cst3, Ctxn1, Daam1, Dbi, Dclk1, Ddn, Dgkz, Diras2, Dner, Dnm1, Dusp1, Dusp14, Dusp5, Dynll1, Efhd2,
Egr1, Egr3, Enc1, Eno2, Hlf, Epb41l1, Erc2, Fa2h, Fabp5, Fads1, Fam107a, Fam131a, Fam81a, Fbxl16, Fbxo2, Fbxw7, Fgf12, Fkbp2, Fos, Frrs1l, Fth1, Gabbr1, Gabra1, Gabra6, Gabrb2,
Gad1, Garnl3, Gde1, Gja1, Gjb6, Glud1, Glul, GM19550, Gm2192, Gm3579, GM3601, Gm3893, Gm6788, Gng13, Gpm6b, Gpr37l1, Gprc5b, Gria2, Grm3, Gstm5, Hapln4, Hba-a2, Hbb-b1, Hmgcs1, Hopx,
Hpcal1, Hpcal4, Hsph1, Htra1, Id2, Id4, Igfbp5, Il33, Inpp5a, Iqschfp, Itih3, Itpka, Itpr1, Jph4, Kcna1, Kcnab1, Kcnip2, Kcnip4, Kcnj10, Kcnk1, Kctd12, Khdrbs3, Lamp5, Ldha, Ldhb,
Lingo1, Lmo4, Lpl, Lxn, Lynx1, Fez1, Lzts3, Mal, Map2, Map2k1, Mast3, Mef2c, Mfge8, Mid1ip1, Mir124a-1hg, Mlf2, Mmd, Mobp, Msmo1, Mt1, Mt2, Myrip, Nat8l, Ncald, Ncdn,
Ndrg2, Ndrg3, Ndrg4, Ndufa12, Neat1, Nefh, Nefl, Nefm, Neurod1, Ngef, Nlk, Nnat, Arc, Nptx1, Nptxr, Npy, Nr4a1, Nrep, Nrgn, Nrn1, Nrsn1, Nsf, Nsg1, Nsmf, Ntsr2,
Nudt3, Olfm1, Osbpl1a, Pacsin1, Pagr1a, Pcp2, Pcp4, Pde1b, Pde2a, Pdk2, Pdp1, Penk, Pfkm, Pgbd5, Pgm2l1, Pin1, Pink1, Pisd-ps1, Pkm, Pak1, Pla2g7, Plcxd2, Plp1, Plpp3, Pmch,
Ppia, Ppp1r17, Ppp1r1b, Ppp1r3c, Ppp3ca, Ppp3r1, Prdx6, Mbp, Prkcb, Prkcg, Prmt8, Prnp, Psd, Pvalb, Qdpr, Rap1gap, Rap1gap2, Rasgrf2, Rasgrp1, Rasl10b, Rasl11b, Rbfox1, Rbfox3, Rcan2, Rgs4,
Rgs7bp, Rgs8, Rims1, Cck, Rph3a, Rpl14-ps1, Rtn4, Sbk1, Scd1, Scd2, Scg2, Scg3, Scn1b, Scn2b, Scn4b, Selenop, Septin3, Septin5, Serpini1, Sez6l2, Sgk1, Sgtb, Sh3gl2, Sipa1l1, Slc12a5,
Slc17a7, Slc1a2, Slc1a3, Slc24a2, Slc25a18, Slc39a10, Slc4a4, Smim13, Smim48, Snap25, Snrk, Sparc, Sparcl1, Spop, Sptbn2, Ssbp4, Sst, Stard10, Stmn4, Stx1a, Sv2b, Syne1, Syt1, Syt7, Tagln3,
Tecr, Thy1, Tma7, Tmem132a, Tppp, Tpt1, Tspan13, Tspan2, Tspan7, Tspoap1, Ttr, Ttyh1, Tuba4a, Tubb4a, Ubb-ps, Ugt8a, Unc80, Vamp1, Vip, Vsnl1, Vti1b, Vxn, Wasf1, Wfs1, Wipf3,
Wscd2, Ywhah, Zbtb18, Zfp365, Zfp423, Zic1
